Organism: Homo sapiens
Source: Harmonizome dataset CMAP Signatures of Differentially Expressed Genes for Small Molecules
Set type: small molecule perturbation
Association: gene-small molecule associations by differential expression of gene following small molecule perturbation
Measurement: gene expression by microarray

Increased expression (100):
- RAD51D (RAD51 paralog D)
- GPRC5C (G protein-coupled receptor class C group 5 member C)
- MLLT10 (MLLT10 histone lysine methyltransferase DOT1L cofactor)
- EML3 (EMAP like 3)
- LSM4 (LSM4 homolog, U6 small nuclear RNA and mRNA degradation associated)
- ITSN1 (intersectin 1)
- GRSF1 (G-rich RNA sequence binding factor 1)
- INHBA (inhibin subunit beta A)
- CHKB (choline kinase beta)
- S100A13 (S100 calcium binding protein A13)
- GDI1 (GDP dissociation inhibitor 1)
- NDUFB8 (NADH:ubiquinone oxidoreductase subunit B8)
- CEP72 (centrosomal protein 72)
- NFYA (nuclear transcription factor Y subunit alpha)
- TM2D1 (TM2 domain containing 1)
- TEAD3 (TEA domain transcription factor 3)
- ING1 (inhibitor of growth family member 1)
- APLP2 (amyloid beta precursor like protein 2)
- PACSIN3 (protein kinase C and casein kinase substrate in neurons 3)
- PDE4DIP (phosphodiesterase 4D interacting protein)
- CRABP1 (cellular retinoic acid binding protein 1)
- ASPH (aspartate beta-hydroxylase)
- TPST2 (tyrosylprotein sulfotransferase 2)
- PATZ1 (POZ/BTB and AT hook containing zinc finger 1)
- PCID2 (PCI domain containing 2)
- CAPRIN1 (cell cycle associated protein 1)
- LZTS3 (leucine zipper tumor suppressor family member 3)
- CIC (capicua transcriptional repressor)
- RNF6 (ring finger protein 6)
- KLF4 (KLF transcription factor 4)
- HNRNPU (heterogeneous nuclear ribonucleoprotein U)
- TRIM25 (tripartite motif containing 25)
- KHK (ketohexokinase)
- NEK3 (NIMA related kinase 3)
- HPS1 (HPS1 biogenesis of lysosomal organelles complex 3 subunit 1)
- TCF7 (transcription factor 7)
- TPM1 (tropomyosin 1)
- ARHGAP33 (Rho GTPase activating protein 33)
- TRIM66 (tripartite motif containing 66)
- IKZF5 (IKAROS family zinc finger 5)
- FZD7 (frizzled class receptor 7)
- COMMD4 (COMM domain containing 4)
- RAB6A (RAB6A, member RAS oncogene family)
- GPR87 (G protein-coupled receptor 87)
- DDX43 (DEAD-box helicase 43)
- SPAM1 (sperm adhesion molecule 1)
- NME5 (NME/NM23 family member 5)
- LRRC49 (leucine rich repeat containing 49)
- TRMT2A (tRNA methyltransferase 2A)
- WWOX (WW domain containing oxidoreductase)
- KRIT1 (KRIT1 ankyrin repeat containing)
- STK11 (serine/threonine kinase 11)
- CORT (cortistatin)
- METTL3 (methyltransferase 3, N6-adenosine-methyltransferase complex catalytic subunit)
- OAS3 (2'-5'-oligoadenylate synthetase 3)
- NFRKB (nuclear factor related to kappaB binding protein)
- JRK (Jrk helix-turn-helix protein)
- STRA6 (signaling receptor and transporter of retinol STRA6)
- PACS1 (phosphofurin acidic cluster sorting protein 1)
- SNW1 (SNW domain containing 1)
- ATP6V1A (ATPase H+ transporting V1 subunit A)
- NUP160 (nucleoporin 160)
- GLYR1 (glyoxylate reductase 1 homolog)
- SHOX2 (SHOX homeobox 2)
- NR2F6 (nuclear receptor subfamily 2 group F member 6)
- SATB2 (SATB homeobox 2)
- STK25 (serine/threonine kinase 25)
- EPS15L1 (epidermal growth factor receptor pathway substrate 15 like 1)
- YKT6 (YKT6 vesicular SNARE protein)
- VAX2 (ventral anterior homeobox 2)
- EPB41L2 (erythrocyte membrane protein band 4.1 like 2)
- NAA40 (N-alpha-acetyltransferase 40, NatD catalytic subunit)
- NDUFA5 (NADH:ubiquinone oxidoreductase subunit A5)
- GTF2H3 (general transcription factor IIH subunit 3)
- PMS2P3 (PMS1 homolog 2, mismatch repair system component pseudogene 3)
- PIP5K1A (phosphatidylinositol-4-phosphate 5-kinase type 1 alpha)
- DYNC2H1 (dynein cytoplasmic 2 heavy chain 1)
- TTC33 (tetratricopeptide repeat domain 33)
- ADCY9 (adenylate cyclase 9)
- GOSR2 (golgi SNAP receptor complex member 2)
- RASSF1 (Ras association domain family member 1)
- RRP1B (ribosomal RNA processing 1B)
- DCAKD (dephospho-CoA kinase domain containing)
- ZNF701 (zinc finger protein 701)
- ATP6V0A1 (ATPase H+ transporting V0 subunit a1)
- BCL9 (BCL9 transcription coactivator)
- HAUS5 (HAUS augmin like complex subunit 5)
- EIF2AK1 (eukaryotic translation initiation factor 2 alpha kinase 1)
- ASAP1 (ArfGAP with SH3 domain, ankyrin repeat and PH domain 1)
- GANAB (glucosidase II alpha subunit)
- MOCS1 (molybdenum cofactor synthesis 1)
- GPNMB (glycoprotein nmb)
- F3 (coagulation factor III, tissue factor)
- MXD3 (MAX dimerization protein 3)
- NCAPH2 (non-SMC condensin II complex subunit H2)
- RAD54L2 (RAD54 like 2)
- EDRF1 (erythroid differentiation regulatory factor 1)
- CAPN15 (calpain 15)
- SLC7A1 (solute carrier family 7 member 1)
- GOLGA8B (golgin A8 family member B)

Decreased expression (97):
GFOD1, LYPLA2P1, RFTN1, ZNF787, PLEKHB1, KIF13B, VGF, ANKEF1, NUDT13, FAM114A1, FYCO1, ZNF639, CCZ1B, LCP1, ADGRE5, TAF15, WARS2, ATG2A, GLS2, ABCC4, C2orf42, MEIS3P1, GFOD2, CLDN15, PRPH,
SLC12A7, TARBP1, ARAF, ZNHIT2, PUS7L, SLC39A7, SLC17A5, SOX12, EDEM2, GUCY1B2, SNX10, ETS2, ZNF141, STAG3L1, ZNF432, TRAPPC14, TMC7, KLF7, ZNF219, PGP, SUN2, GRAMD4, ZBED1, PIK3R2, ACVR2B,
KIZ, ZNF184, SHARPIN, SLC35F5, EXTL2, VEGFC, RBM42, PPIP5K1, ZC3H3, HAUS2, GBP2, MB, FIP1L1, RPL23AP7, TRAPPC12, TEDC2, IL17RB, SREK1IP1, DNAJC13, MAPK12, SEMA4D, PLEKHO1, DEAF1, XK, CCNT1,
UBQLN4, EAF2, GAN, ECHDC3, RAB33B, B4GALT2, C14orf132, ZNF35, CDKL3, PRSS22, FZD4, BDH2, MAPKBP1, PSTPIP2, FSD1, ALDOC, NAA50, ZNF862, LINC00115, EFHD1, TUBA3C, FBXO46

Gene set: nicotinic acid-5301
